Organism: Homo sapiens
Source: Harmonizome dataset CM4AI KOLF21J CRISPRi Gene Perturbation Atlas
Set type: gene perturbation
Association: gene-gene perturbation associations by differential expression of gene A following perturbation of gene B
Measurement: gene expression by RNA-seq

Increased expression (272):
CARD16, OPRL1, GABRA6, ASPA, MFAP5, NUGGC, GPR21, SLC23A3, HCRTR2, SLC39A5, PTGFR, TNFRSF4, PTGER2, SLC30A4, FETUB, GPR52, OR52H1, KLRK1, CELF6, PRICKLE4, MAGEA2, UGT1A8, NCF1, CXorf65, PAX9,
PAX6, SLC22A13, OR1L6, MS4A15, ETV7, FAM181B, MAS1, TNFSF9, GAD2, NWD2, FAM9C, KIAA1755, CCDC89, WFDC13, GALP, MMRN1, SP5, TMC8, TMEM71, LCN12, PSCA, CELA1, CD68, CRX, LGI1,
CRYGA, GRIN2C, MYO16, HLA-DPA1, ASGR2, PRG2, SPATA31G1, HTD2, ODAD1, CES4A, ELFN2, GBP4, GPX6, AANAT, STMN4, OTOR, PAN3, KRT86, SPRR2A, EPOP, MPIG6B, SPMIP10, CIMAP1D, H2BK1, OOSP4A,
C20orf204, H4C14, ARMH2, CFAP299, UBE2L5, H2BW2, ODAPH, ATP5MGL, GIPR, UGT1A10, OVOL3, IL5, IL6, ULBP1, LIX1, DAO, TNFRSF18, CRLF2, NKX2-5, SCARA5, CD274, SPOCK2, SLC9A3, ARHGEF38, FOXC1,
SPATA25, TAF1L, PCDHGC3, ROPN1, PABPC1L2A, FGFBP1, STARD6, MS4A13, C6orf118, KLRF1, TBX3, DNAJC5B, OR14A2, ALDH3B1, TFAP2A, FNDC9, TF, TMEM132E, SEMG1, SLA2, SPATA9, ASTL, PCDHGB2, PHOSPHO1, KMO,
OR13A1, PRSS50, OR14K1, HSPB9, RORC, HUS1B, ZP1, MDGA1, COL6A5, BPIFB1, DHH, CCL15, F2RL2, AGXT2, SLC6A12, APBB1IP, PCDHGA7, CAMK2A, COL17A1, EFCAB9, SYNE3, C8orf89, P2RX6, SMIM23, CDHR5,
SLC22A24, CDHR4, SIGLEC15, TMIGD3, SHOX, FRMPD2, ADAM18, MANSC4, AGBL4, CCNA1, NNMT, CBX8, TM4SF19, GRAP2, ZPLD1, TCN1, IL17A, MZB1, ACSM2A, TRIML1, CNGB1, DKK1, NKPD1, LMX1A, SHISA3,
TSKS, EPO, SLC24A5, DDX4, USP17L2, CYTH4, POTEF, KRT15, NUTM2A, DEFA5, PCDHAC2, INCA1, C1orf105, EFCC1, GMPR, SCRG1, SPATC1, MEOX2, PCMT1, FNDC5, COX15, STRADA, CYB5R1, DNM1L, LRCH2,
TSPAN17, IDH1, ZSWIM8, ATP2B1, MLEC, NPIPA2, SLC35E1, KIF9, WNK3, ARHGAP15, SPNS2, OGFRL1, MED8, LAMP5, MAFA, GPHRA, NDUFB8, PLCXD3, NMT1, HOOK2, RAE1, CFAP210, GLMN, FNDC11, ADM5,
TRPC6, CLPSL1, RPH3A, ABCA9, NUTM1, HTR1E, TMEM81, PRRT1, SLC3A1, NPM2, FERRY3, ADCY1, GRK2, GTF3C1, ACTR3B, TEDC1, TJAP1, KRABD4, CHIC1, SWAP70, RMND5B, SGK3, AZI2, INTS8, DSCC1,
RBL2, SNRNP48, CNPY4, FARSA, PPP3CA, ZBTB38, LAMC1, GATD1, LYRM7, TEAD2, SFSWAP, PIK3CA, CUL4A, EIPR1, PTPN4, KDM1A, HTR1F, TRPT1, SOS2, FEM1B, ZNF385C, DCTN3

Decreased expression (138):
- DNAI7 (dynein axonemal intermediate chain 7)
- IQCJ (IQ motif containing J)
- ALPK2 (alpha kinase 2)
- KCNRG (potassium channel regulator)
- ADGB (androglobin)
- TDRD6 (tudor domain containing 6)
- C4orf50 (chromosome 4 open reading frame 50)
- NRGN (neurogranin)
- TICAM1 (TIR domain containing adaptor molecule 1)
- C17orf107 (chromosome 17 open reading frame 107)
- MBOAT4 (membrane bound ghrelin O-acyltransferase MBOAT4)
- NPIPB15 (nuclear pore complex interacting protein family member B15)
- DNAJB13 (DnaJ heat shock protein family (Hsp40) member B13)
- TNXB (tenascin XB)
- HES4 (hes family bHLH transcription factor 4)
- FOXA2 (forkhead box A2)
- GPR162 (G protein-coupled receptor 162)
- YPEL4 (yippee like 4)
- GOLGA6L10 (golgin A6 family like 10)
- HEY1 (hes related family bHLH transcription factor with YRPW motif 1)
- MASP2 (MBL associated serine protease 2)
- ENKUR (enkurin, TRPC channel interacting protein)
- PARVG (parvin gamma)
- PGLYRP1 (peptidoglycan recognition protein 1)
- CATSPERD (catsper channel auxiliary subunit delta)
- TNFRSF1B (TNF receptor superfamily member 1B)
- PCDHB12 (protocadherin beta 12)
- RNASE4 (ribonuclease A family member 4)
- PDE6A (phosphodiesterase 6A)
- MYO7A (myosin VIIA)
- RTBDN (retbindin)
- GABRR3 (gamma-aminobutyric acid type A receptor subunit rho3)
- P2RX2 (purinergic receptor P2X 2)
- SLC4A1 (solute carrier family 4 member 1 (Diego blood group))
- PFN4 (profilin family member 4)
- MESP2 (mesoderm posterior bHLH transcription factor 2)
- DRD2 (dopamine receptor D2)
- ABCB4 (ATP binding cassette subfamily B member 4)
- CCDC177 (coiled-coil domain containing 177)
- P4HB (prolyl 4-hydroxylase subunit beta)
- RIN3 (Ras and Rab interactor 3)
- SFMBT1 (Scm like with four mbt domains 1)
- EFNA4 (ephrin A4)
- PLEKHA8 (pleckstrin homology domain containing A8)
- POC1B-DUSP6 (POC1B-DUSP6 readthrough)
- DIAPH3 (diaphanous related formin 3)
- HERC6 (HECT and RLD domain containing E3 ubiquitin protein ligase family member 6)
- GLIPR1L1 (GLIPR1 like 1)
- SCGB3A2 (secretoglobin family 3A member 2)
- PTGR1 (prostaglandin reductase 1)
- LGR6 (leucine rich repeat containing G protein-coupled receptor 6)
- RSL1D1 (ribosomal L1 domain containing 1)
- IL10RB (interleukin 10 receptor subunit beta)
- EVI2B (ecotropic viral integration site 2B)
- SHKBP1 (SH3KBP1 binding protein 1)
- COPS5 (COP9 signalosome subunit 5)
- EXOSC8 (exosome component 8)
- NPAS2 (neuronal PAS domain protein 2)
- CGNL1 (cingulin like 1)
- USP11 (ubiquitin specific peptidase 11)
- PPM1N (protein phosphatase, Mg2+/Mn2+ dependent 1N (putative))
- NBPF20 (NBPF member 20)
- SLC10A4 (solute carrier family 10 member 4)
- DNPH1 (2'-deoxynucleoside 5'-phosphate N-hydrolase 1)
- PFN2 (profilin 2)
- ZNF605 (zinc finger protein 605)
- TTBK2 (tau tubulin kinase 2)
- FOCAD (focadhesin)
- ACSL6 (acyl-CoA synthetase long chain family member 6)
- GLIS1 (GLIS family zinc finger 1)
- SNAP25 (synaptosome associated protein 25)
- TTPA (alpha tocopherol transfer protein)
- QTMAN (queuosine-tRNA mannosyltransferase)
- TPM3 (tropomyosin 3)
- UAP1 (UDP-N-acetylglucosamine pyrophosphorylase 1)
- PIANP (PILR alpha associated neural protein)
- PPP4R3A (protein phosphatase 4 regulatory subunit 3A)
- TLCD1 (TLC domain containing 1)
- DAZAP1 (DAZ associated protein 1)
- CDC37 (cell division cycle 37, HSP90 cochaperone)
- TMEM68 (transmembrane protein 68)
- GPC1 (glypican 1)
- MRPL28 (mitochondrial ribosomal protein L28)
- RER1 (retention in endoplasmic reticulum sorting receptor 1)
- MRPL9 (mitochondrial ribosomal protein L9)
- DMWD (DM1 locus, WD repeat containing)
- FBXO32 (F-box protein 32)
- C6orf52 (chromosome 6 open reading frame 52)
- GRAMD2A (GRAM domain containing 2A)
- SUPT3H (SPT3 homolog, SAGA and STAGA complex component)
- FAM174B (family with sequence similarity 174 member B)
- TCF25 (TCF25 ribosome quality control complex subunit)
- CHSY3 (chondroitin sulfate synthase 3)
- MBIP (MAP3K12 binding inhibitory protein 1)
- KCNB2 (potassium voltage-gated channel subfamily B member 2)
- DCDC2 (doublecortin domain containing 2)
- KLC1 (kinesin light chain 1)
- UBR3 (ubiquitin protein ligase E3 component n-recognin 3)
- APCDD1 (APC down-regulated 1)
- GLUL (glutamate-ammonia ligase)
- BRI3BP (BRI3 binding protein)
- FJX1 (four-jointed box kinase 1)
- COPE (coat protein complex I subunit epsilon)
- NXNL2 (nucleoredoxin like 2)
- UTP6 (UTP6 small subunit processome component)
- SHOC2 (SHOC2 leucine rich repeat scaffold protein)
- EDRF1 (erythroid differentiation regulatory factor 1)
- SLC4A8 (solute carrier family 4 member 8)
- TPRG1L (tumor protein p63 regulated 1 like)
- TOMM34 (translocase of outer mitochondrial membrane 34)
- DPM1 (dolichyl-phosphate mannosyltransferase subunit 1, catalytic)
- HEXB (hexosaminidase subunit beta)
- DGKA (diacylglycerol kinase alpha)
- ZNF174 (zinc finger protein 174)
- KLF10 (KLF transcription factor 10)
- STK40 (serine/threonine kinase 40)
- API5 (apoptosis inhibitor 5)
- UBTD1 (ubiquitin domain containing 1)
- TNNT2 (troponin T2, cardiac type)
- DCHS2 (dachsous cadherin-related 2)
- NIBAN2 (niban apoptosis regulator 2)
- HSPD1 (heat shock protein family D (Hsp60) member 1)
- NDUFA7 (NADH:ubiquinone oxidoreductase subunit A7)
- TELO2 (telomere maintenance 2)
- RIOK1 (RIO kinase 1)
- ST3GAL1 (ST3 beta-galactoside alpha-2,3-sialyltransferase 1)
- GPR156 (G protein-coupled receptor 156)
- ZNF391 (zinc finger protein 391)
- H2AC14 (H2A clustered histone 14)
- UEVLD (UEV and lactate/malate dehyrogenase domains)
- SAYSD1 (SAYSVFN motif domain containing 1)
- ZNF81 (zinc finger protein 81)
- PKN2 (protein kinase N2)
- ARHGEF28 (Rho guanine nucleotide exchange factor 28)
- CHRNA7 (cholinergic receptor nicotinic alpha 7 subunit)
- NFATC1 (nuclear factor of activated T cells 1)
- PDE1C (phosphodiesterase 1C)
- UQCRFS1 (ubiquinol-cytochrome c reductase, Rieske iron-sulfur polypeptide 1)

Gene list: TCF19
transcription factor 19. This gene encodes a protein that belongs to the Plant Homeo Domain finger family of transcription factors. The encoded protein is thought to function during the G1/S transition in the cell cycle. Alternate splicing results in multiple transcript variants. [provided by RefSeq, Sep 2013] (NCBI Entrez Gene Database, 6941)
